K562 BARASERTIB 10NM 24H
Homo sapiens, Enrichr library Sciplex Drug Perturbation Signatures 2025

Set type: genes differentially expressed after treatment with a drug or compound
Resource: https://jaspar.elixir.no/

Up-regulated or higher (499):
ABCC5, ABHD17B, ABI2, ABL1, ACER3, ACTL6A, ACYP2, ADAM17, ADIPOR2, ADSS2, AFF1, AFG2A, AGO3, AHCYL2, AHI1, AIG1, AMBRA1, ANAPC7, ANK1, ANKIB1, ANKRD13C, ANKRD17, ANKRD27, ANXA2, AP3D1,
ARHGAP18, ARHGAP5, ARHGAP6, ARID1A, ARID2, ARID3A, ARID4B, ARL15, ARMC8, ASCC2, ASH1L, ATAD2, ATF7IP, ATG10, ATM, ATP6V1H, ATP8A2, ATRN, ATXN7, ATXN7L1, BABAM2, BACH2, BAHD1, BAZ1A, BCAP29,
BCL2L1, BCL2L13, BCL6, BICD1, BIRC6, BLVRB, BMPR1A, BRIP1, BTAF1, BTBD7, CA8, CAB39, CALR, CAPZB, CARHSP1, CASS4, CBR4, CCDC138, CCDC47, CCDC88A, CCNL1, CD2AP, CD58, CDC27, CDC42BPA,
CDC73, CDK6, CDYL, CEP192, CEP95, CHCHD3, CHD1L, CHFR, CHPT1, CHST11, CLIP2, CLTC, CMC2, CNNM2, CNOT2, COA1, COG5, COPB2, CPEB4, CPED1, CREBBP, CSNK1D, CST3, CUL5, CYRIB,
DBT, DCAF10, DCAF16, DCAF6, DCUN1D1, DENND1B, DESI2, DHX9, DLG1, DLK1, DNAJC11, DNM2, DNMBP, DNMT1, DYRK1A, E2F3, EEF2, EHBP1, EHBP1L1, EHMT1, EIF2AK3, EIF4E, EIF4G2, ELAPOR2, ELAVL1,
ELF2, ELL2, ELMOD3, ELOVL5, ELOVL6, ELP4, ENOX2, EPB41, EPC1, EPHB4, ERBIN, ETFA, ETV1, EVI5, EXOC5, EXOC6, EZH2, F8, FAF1, FAM13A, FAM222B, FASTKD1, FBXO11, FBXO22, FBXO42,
FER, FEZ2, FLOT1, FNBP1, FNDC3A, FNDC3B, FOXP1, FRMD3, FRS2, FTL, FUCA2, GABPB2, GABRG3, GALK2, GALNT11, GALNT15, GATAD2B, GLE1, GMDS, GMEB1, GNAQ, GNB1, GOLM2, GOPC, GPATCH8,
GPBP1L1, GRAMD4, GRB10, GRB2, GRIPAP1, GSE1, GTF2IRD1, HBA1, HBG1, HBG2, HBZ, HDAC4, HEBP2, HELZ, HERC1, HIVEP1, HNRNPA1, HNRNPC, HPGD, HS2ST1, HS3ST3A1, HSF1, ICE2, IDE, IGF2BP1,
IGF2BP2, IGF2BP3, IMMP2L, ITFG1, ITGB1, IWS1, JARID2, JMJD1C, KCNQ5, KDELR2, KHDRBS1, KIAA0319L, KIAA1958, KIF13A, KIF15, KIFAP3, KLHDC10, KLHL20, KMT2E, KMT5A, KPNA6, LCORL, LEPROT, LIMA1, LIMD1,
LIMK2, LIN9, LMAN2L, LNPEP, LRBA, LRIF1, LRRC41, LUC7L, MACF1, MACO1, MAML2, MAP1B, MAP3K5, MAP4K3, MAPK6, MAPKAP1, MBD4, MBNL1, MBTD1, MED15, MED27, MED4, MEF2C, METAP1, MIA3,
MIB1, MICAL2, MICU1, MLLT10, MLXIP, MND1, MPZL1, MRPL48, MRPS35, MRTFA, MXI1, MYDGF, MYL6B, MYO9B, NAA15, NAMPT, NAPEPLD, NCAM2, NCOA1, NCOA6, NDUFS1, NEDD4L, NF1, NFATC3, NFYC,
NIBAN2, NIPA1, NIPSNAP2, NMNAT1, NOL4L, NOP58, NOSTRIN, NPLOC4, NR2F2, NR6A1, NSD1, NSMCE2, NUMB, NUP153, NUP214, NVL, OGA, OGDH, OSBPL9, PAFAH1B2, PAN3, PAPOLA, PARN, PCBP2, PCMT1,
PCNT, PDLIM7, PDS5A, PDS5B, PHACTR2, PHACTR4, PHF14, PHF21A, PHIP, PHTF2, PICALM, PIGL, PIKFYVE, PIP5K1B, PKN2, PKP4, PLEKHA5, PLS1, PMEPA1, POLR1A, POM121, POTEF, POU6F2, PPM1B, PPP1R12A,
PPP1R12B, PPP3CB, PPP6R3, PRELID2, PRKAR2B, PRKCA, PRR14L, PRR16, PRRC2B, PSMC2, PSMD4, PSMF1, PTBP1, PTDSS1, PTGER3, PTGES3, PTPN1, PTPN11, PTPN4, PTRH2, PWWP2A, QRSL1, RAB3GAP1, RAB7A, RABGAP1L,
RAD54L2, RALA, RAPGEF1, RBM15, RCOR1, RERE, REV3L, RFX3, RHAG, RLF, RNF216, RNF217, RNF34, ROBO2, ROCK2, RORA, RPL5, RPL7, RPLP2, RPS29, RPS6KC1, RREB1, RSF1, RSL1D1, RSU1,
SATB2, SBF2, SCAF8, SETD2, SETX, SGMS1, SIK3, SLC20A2, SLC22A23, SLC25A17, SLC25A2, SLC25A25, SLC2A1, SLC2A13, SLC38A6, SLC44A5, SLC4A2, SLCO2B1, SMAD6, SMARCC1, SMURF2, SMYD3, SORCS1, SORT1, SPAST,
SPG11, SPRED2, SPTLC2, SQSTM1, SRPK1, SRPK2, SRSF4, SSH2, SSX2IP, ST8SIA6, STIM1, STRBP, STT3B, SUSD1, SYMPK, SYNJ2, TAB2, TARS1, TAX1BP1, TBC1D14, TBC1D15, TBC1D9B, TBL1XR1, TCF12, TCF20,
TEC, TET1, TET2, THOC2, THRB, TIMP1, TMEM131L, TMEM165, TMEM209, TMEM38B, TMEM63A, TMOD3, TNRC6A, TNRC6B, TOM1L2, TP63, TPK1, TRIP12, TRPC4AP, TRPS1, TTC17, TUT4, TYW1B, UBE2E3, UBE2H,
UBE2K, UBE2O, UBE3C, UBR2, UBR3, UPF3A, URGCP, USP12, USP34, USP48, USP49, USP6NL, USP8, UTP14A, VASP, VDAC2, VPS45, VPS53, VPS54, VWA8, WDFY2, WDR62, WNK1, WNK4, WWP2,
XIAP, XPO1, YIPF5, YTHDC1, YWHAG, ZC3H13, ZCCHC7, ZEB1, ZER1, ZFAND3, ZMYND8, ZNF124, ZNF148, ZNF251, ZNF281, ZNF367, ZNF429, ZNF609, ZNF611, ZNF638, ZNF654, ZNRF1, ZRANB3, ZZZ3

Down-regulated or lower (498):
LDLR, MAP3K3, SEPTIN9, SMG7, CNOT1, PRKCB, DLGAP5, ALDH1A2, EIF3B, CSE1L, PDLIM5, WDR26, FOXRED1, EIF4B, HNRNPA2B1, UROD, ORC5, RB1CC1, POLR3A, MTOR, LONP2, NFE2, TRAP1, UPF1, RPL28,
ZNF207, RPS24, RNPS1, PTPN7, USP47, NLK, BRI3BP, TAC4, DNAJB14, ECI1, LRP6, MRPS18B, TRNAU1AP, PABPC1, LNPK, AP2B1, BSG, SLC27A5, XPO5, USP32, SERF2, CKAP5, RPL12, RAB2A, CCNY,
TRPM7, MAD1L1, FLNB, ARHGAP26, PRKRIP1, KCTD11, GSPT1, GDI2, RBM33, EVL, ACAP2, TNKS2, RPS18, SLC37A3, SEC13, DIAPH1, TPR, CLIC2, SPTBN1, CSNK2A2, SLTM, TPI1, LOC112694756, ZNF83, LSM14A,
PCSK7, PCMTD1, GATA2, SMC1A, ADNP, PABPC4, SND1, CDKAL1, SINHCAF, COMT, GGT7, MOB3B, LETMD1, SNRPD2, SMARCA4, CYP20A1, ZNF562, CHD4, UBR4, VEZT, SCD, PDE4D, GPC6, PRPF38B, CBX5,
SZRD1, MTMR14, PRRC2A, BRCA1, TOP2A, P2RX1, RNF121, SEC11A, DOCK8, LYN, NCOR2, DYNC1H1, AGAP1, SREBF1, CCDC18, SOS2, AMOTL1, OTUD7B, SUPT20H, GMPR, DDX17, TMEM116, MAP3K14, MLEC, STXBP5,
SSBP4, DHX15, VCL, SAR1A, MKI67, BRD4, LRP8, NDUFV1, MGAT5, MRTO4, PCCA, MRPL13, RAB28, NQO2, NFIB, FAR2, RAD54L, EYA3, TNFAIP8, TEAD1, SMIM44, FDPS, SLC25A15, TASOR2, RPLP0,
PPIG, HSPA8, SLC25A43, CARS1, RAD18, FRYL, ZBTB7A, TET3, ENO1, REV1, RAP1GDS1, ENOSF1, ATP6AP1, RAD23B, TRIM24, PTCD3, NPM1, SLC1A5, ASPM, SPIRE1, FBXL13, ESYT1, PARP4, AKR1B10, HSP90B1,
GPHN, LDHA, MAPK1, SETDB1, ZFPM2, ETF1, PRKAA1, NCR3LG1, KDM5A, FLNA, NBAS, TRIM27, RPL13A, ENPP3, MTREX, NUDC, RASSF3, SLC19A1, CRKL, REPS1, UBR5, P4HA1, ESRRB, RPL30, KHDC4,
ATXN2, PTPRJ, SEMA4B, B2M, DHX34, GATA1, DNMT3B, PUS7, HMGA1, RAP1B, ANAPC5, RPL15, RAB3GAP2, EZR, PPM1D, H2AC6, FAR1, ALG8, DNAJC3, RBM3, RBBP5, FLT1, EEFSEC, VDAC1, NUP107,
PKM, GRAMD1A, PLCB1, USP25, NUP210, RALGAPB, RRP1B, VTI1A, PRRC2C, GLYR1, CDC45, CANX, RAB11FIP1, STT3A, CARD8, CDC42SE2, POLA2, BCAT1, AGPAT5, CNTNAP2, SH2B3, SCN9A, FGF13, DSG2, ILF3,
SPTBN2, MCM7, SPATS2, GFPT1, EXOC4, AGPAT4, STAT3, RAB22A, SPPL2A, WWOX, CFAP20DC, RPL23A, APLP2, SLC25A37, DNAJC1, RBM28, SACK1A, WARS1, CEP290, OSBPL8, VRK1, UBA52, CDKL1, FBXL17, GTSE1,
TNPO3, PTPN2, RAB27A, PLEC, TIMM9, MCM4, CHD9, SAMSN1, TGFBR3, DCAF5, PPM1F, RNF38, DNAJC7, SLC6A6, TSPAN5, TIAM2, CHKA, PKN3, SMCHD1, KRT19, ZNF318, CERS6, L2HGDH, SSRP1, DEAF1,
PFN1, MARCHF6, ATP2A3, RPL19, PI4KB, NLN, CYBA, FARP2, RDX, ALG13, GRID1, RNF138, AARS1, LMAN2, CADM2, RAD23A, GAPDH, PPM1E, TAGLN2, ACSL4, HSPA5, MCM6, RANBP9, GALNT5, IPO11,
ATP13A3, ETV6, GSTO1, HERC2, SLC12A2, ATG7, AFDN, ZYG11A, TLN1, CTCF, STAU2, TUBB, ACACA, RHOA, MLLT6, AHNAK, MYB, TNPO2, PDXDC1, VMP1, OS9, YARS1, ADGRV1, SLC39A6, GALNT1,
PPIL2, MVD, SLC38A1, KRT8, ANK3, RPL22, TMBIM6, SET, ST6GAL1, OFD1, TUFM, DLG5, CENPP, TPM3, GART, MSI2, ZC3HAV1, ZBTB11, PAICS, PTP4A2, LRPPRC, TUBA1C, SASS6, TMEM87A, ACBD6,
LSG1, CEP170, PPIP5K2, NGLY1, GPC5, ARB2A, RPS19, WASF2, CDK19, UFD1, UBXN2A, BAZ1B, ZDHHC20, KMT2A, ACSS2, DSCAM, PRDX5, TIMM44, PCDH9, CASP8AP2, YIPF6, CLIC1, DDX56, DHX30, CMTM4,
HSP90AA1, SCAND3, MAP4, HSPB1, RUNX1, PDIA3, SLC25A21, CAP1, VAPA, CBFA2T3, CORO1B, SAMD4A, DMTF1, CDC25C, ARK2N, MYO3B, DDX50, MAP2K1, TCAIM, RPL27A, RAD51B, CR1L, SREK1, UCK2, CTBP2,
MORF4L2, TAF15, RPS5, PDIA4, ANP32A, TMF1, LTBP1, NFATC2IP, FN1, FOXK2, ASL, KDM3B, RPS28, SULF2, CDC37, HDLBP, IBTK, SLC2A3, ELOF1, ATG13, RAB1A, KIF2C, AGO1, SKA2, CLASP2,
MED13, ACTR2, BCAS3, MBOAT7, SEC14L1, RAB6A, TBCD, MICAL3, PA2G4, NAP1L1, NUMA1, NIBAN1, GAN, TMCC1, AXIN1, RFWD3, DNAJC5, NASP, RPN2, DENND5A, ALDOC, TSLIG1, ACOD1, KRT18, DHDDS,
IQGAP1, DCBLD2, ESR2, ITGB1BP1, CHD8, DIAPH3, HIPK2, RHOH, CHD1, PHYKPL, EMC3, SFTPA2, CAMK2G, HADHA, FAM171A1, ZC3H4, PRKDC, CAPN2, SMAP1, FBXL2, TGM2, EXOC3L2, SETD5
